Organism: Homo sapiens
Source: CM4AI KOLF21J CRISPRi Gene Perturbation Atlas, Harmonizome

Up-regulated genes (249):
DENND6B, CPEB4, MKRN3, OR56B2, CD274, HLA-G, CARD18, NIPAL4, ADGRG1, OSGIN2, KCNT1, CD22, NSUN2, RGL3, CRYGN, SPATA31H1, RNF148, SRL, PDLIM7, CLIP4, TMX2, PXDC1, HERC6, ANXA4, TBXA2R,
OR56A3, DGKB, TDO2, TAGLN, PDCD1LG2, CA5A, NXPE1, SLC28A3, LURAP1L, CALHM5, CH25H, CRYBB3, PLCZ1, NOTCH2NLR, THSD7B, LMOD2, PNMA8B, RTL9, IL32, RNF34, RTL8A, ANXA8, MON2, HFE, ZNF175,
HRG, LIPK, IGFL3, CST7, MAB21L2, PAX8, SIDT1, MAJIN, CTSZ, CT47C1, ADAD2, GUCY1A1, HPCAL4, EBF3, SP100, UTP23, KCNG2, NDP, DMRTC1B, MEOX2, H3-7, CD160, PRR15L, NXNL1, PTH2,
SLC7A6, NUP85, NR4A3, SEPTIN6, SAMD7, DOK2, H1-6, TNP1, GOLGA6A, CABP5, CSTL1, RAB7B, GLUD2, MEIG1, CSTA, DMRT1, TSPAN15, CLEC4A, NPIPA5, HCN2, PPP3CB, TTBK1, HES7, SPMIP9, EVPLL,
KCNC2, NAPG, ADIRF, HECTD4, PCDHGB4, GP2, IL9R, FXYD3, CD3G, SYNPO2L, CDYL2, SPATA31A6, MYO1A, VEZT, INSL6, WFDC6, CARD6, IFIH1, MUCL3, SLC6A1, PP2D1, IL2RB, IRX1, IL36B, MINDY3,
CELF3, EXOC3L1, HECW1, ITK, NCKAP1L, IL5, REELD1, ASB10, ZNF341, OR51B5, ACSBG2, HDC, IL7R, FPR2, PLD3, VPREB3, FNDC9, PODN, DHRS9, H2BC1, PRR18, TUBA1A, SLC7A9, PADI6, UCP3,
IL2RA, KCNN1, SLC39A3, TM4SF20, PGBDF, IL1R1, SCIMP, FBXO40, CD300A, C3orf22, PTPN4, MFN1, CTXND1, GATA4, FOXN4, LHFPL7, HGFAC, PTGER3, FAM209A, EXOC1L, MYBPHL, GOLGA8T, UNC80, CEMP1, PAX6,
SP110, SLC17A3, ANKDD1B, TBC1D10C, GAST, SUN3, ARMH2, TMEM150B, NLRC3, CSNK2A2IP, SLC9D1, COX6A2, RLBP1, NPY2R, TG, EGR2, ACOX2, THBD, ANGPTL6, ZC3H14, CACNG1, C22orf31, OLIG1, PECAM1, CNR2,
EPCIP, FCN3, RUFY4, HTR3E, NPPA, SGCZ, DHX57, ATP1A4, NTRK1, PDYN, TRIM74, AKR1B15, TRMT61B, ABTB2, TSKS, CTDSPL2, RXRG, FSHR, LRRC74B, ABCB11, MYOM2, UBA7, ADAMTS18, GOLGA8N, C20orf204,
DRC1, PCDHGA3, MBLAC1, ROBO4, ARL13A, IL13, NET1, LRG1, OVOL3, INSYN2B, GIPC3, VAX2, NPPB, RTBDN, KCNJ12, STEAP4, SLC15A5, SPINK4, CPLX3, SCGB1A1, ASB5, ATP6V0A1, B3GALT5, GPR35

Silenced gene: ZSCAN29
